# LJP005 A375 24H-TG-101348-10

Organism: Homo sapiens
Source: Enrichr library LINCS L1000 Chem Pert
Set type: genes differentially expressed after treatment with a drug or compound
Resource: https://clue.io/

Up-regulated or higher (157):
ACKR3, ACSL3, ANXA4, ARL4C, ASMTL, ASS1, ATF3, ATP2B1, BTG1, C14orf132, C5AR1, CADM1, CAMK2N1, CAST, CCDC92, CCNG2, CD55, CDC42BPA, CDKN1A, CEMIP2, CHI3L1, CITED2, COL11A1, CTH, CTSK,
CYB5R1, CYP1B1, CYP51A1, DAPK1, DDX17, DHCR24, DHCR7, DMXL2, DPP4, ENPP1, ERBB4, FADS1, FADS2, FAM117A, FAM50A, FAM8A1, FDFT1, FTH1, FUCA1, GABARAPL1, GAS1, GAS6, GATA3, GNS, GPNMB,
GPR137B, GRN, GSTM3, H1-2, H2AC25, H2AC6, H2BC12, H2BC12L, H2BC21, H2BC4, H2BC5, H3C10, H4C8, HBP1, HLA-DQA1, HMGCR, HMGCS1, HMOX1, HSPA1A, IDI1, IDS, IFI30, IFI6, IGF2R, INSIG1,
ISG15, JAK1, KDM5B, KIF2C, LAMP2, LDLR, LGALS3, LOC100272216, LPIN1, LSS, MAF, MAP1LC3B, MAPRE2, MME, MPDZ, MSMO1, MTSS1, MTUS1, MXI1, MYO1D, MYO6, NBPF10, NCF2, NEAT1, NEU1,
NPC1, NR4A2, NR4A3, ORAI3, OSR2, PCYOX1, PDCD4, PEG10, PINK1, PLK2, PSAP, PTGS1, RARRES1, RETREG1, RHOQ, ROBO1, RRAGC, RRAGD, RSRP1, SAT1, SC5D, SCD, SDC2, SELENOP, SH3GLB1,
SLC12A2, SLC16A6, SLC17A5, SLC19A2, SMYD2, SOX9, SPTSSA, SQLE, SQSTM1, STXBP1, SULT1C2, SYBU, SYNE2, TBC1D9, TBX3, TENT5A, TFAP2A, TGFBR3, TM7SF2, TPP1, TPST2, TRPS1, TTC3, TXNIP, UCHL1,
VAT1, WIPI1, WSB1, YWHAZ, ZKSCAN1, ZMAT3, ZNF331

Down-regulated or lower (199):
AKR1C3, ALDH1A3, ANP32A, ANP32B, ANP32E, ANXA1, APOBEC3B, AQP3, ARHGDIB, ARHGEF6, ASF1B, ASPM, AURKA, AURKB, BIRC5, BRCA1, BUB1, CA2, CACYBP, CCNA2, CCND1, CDC20, CDC25A, CDC42, CDC45,
CDC6, CDCA3, CDH2, CDK1, CDKN3, CENPA, CENPN, CENPU, CEP55, CHEK1, CHEK2, CIT, CKS1B, COL1A2, COL4A1, COL4A2, COL6A2, CSE1L, CSTA, CXCL1, CXCL14, DBF4, DCK, DDX39A, DKK1,
DLGAP5, DSCC1, DTL, EMG1, ESPL1, EXOSC8, EXOSC9, FABP5, FANCG, FANCI, FEN1, FHL1, FOSL1, FOXM1, GGH, GINS1, GINS2, GPX1, GTSE1, H2AX, HDGFL3, HJURP, HLA-DPB1, HMGA2, HMGB1,
HMGB2, HMMR, HNRNPD, HOXB7, HSPA14, ICAM3, IFI16, IGFBP2, IGFBP7, ITGAE, JADE2, KIF11, KIF14, KIF15, KIF18B, KIF20A, KIF23, KIF4A, KRT18, KRT6A, LDHB, LMNB1, LMNB2, LOC388796, LSM3,
LSM5, LSM6, MAD2L1, MALL, MCM10, MCM2, MCM3, MCM4, MCM5, MCM6, MELK, MIS18A, MKI67, MLLT11, MOK, MTHFD1, MYBL2, NCAPG, NCAPH, NDC80, NEK2, NES, NETO2, NID1, NME4,
NUDT1, NUP37, NUSAP1, OIP5, ORC6, PARP2, PBK, PCLAF, PDSS1, PFAS, PLAC8, PLAT, PLK1, PLXNA2, POLA2, POLE2, POSTN, PPARG, PRC1, PRIM1, PRSS23, PSMB9, PTPRZ1, PTTG1, RACGAP1,
RAD51, RAD51AP1, RFC2, RFC3, RFC4, RFC5, RRM1, RRM2, S100A2, S100A9, SHCBP1, SKP2, SMAGP, SMC2, SNRPA1, SNRPB, SNRPD1, SNRPF, SNRPG, SNX10, SORBS3, SPAG5, SPARC, SPC25, SPDL1,
SRC, SRI, SRSF3, SRSF7, STMN1, SUV39H1, TACC3, TIPIN, TK1, TM4SF1, TMEM176B, TMPO, TOP2A, TPRKB, TPX2, TRIP13, TRIP6, TTK, TYMS, UBE2C, VRK1, YKT6, ZNF22, ZWINT
